CPC013 VCAP 24H-BRD-K41931739-10.0
Homo sapiens, Enrichr library LINCS L1000 Chem Pert

Set type: genes differentially expressed after treatment with a drug or compound
Resource: https://clue.io/

Up-regulated or higher (41):
- INPP4B (inositol polyphosphate-4-phosphatase type II B)
- CA5BP1 (carbonic anhydrase 5B pseudogene 1)
- GYS1 (glycogen synthase 1)
- GREM2 (gremlin 2, DAN family BMP antagonist)
- KYAT3 (kynurenine aminotransferase 3)
- BABAM2 (BRISC and BRCA1 A complex member 2)
- BCAT1 (branched chain amino acid transaminase 1)
- ATP8A1 (ATPase phospholipid transporting 8A1)
- EIF4E2 (eukaryotic translation initiation factor 4E family member 2)
- HEMK1 (HemK methyltransferase 1, mitochondrial release factors N(5)-glutamine)
- DUSP1 (dual specificity phosphatase 1)
- ATXN7L1 (ataxin 7 like 1)
- IKBKB (inhibitor of nuclear factor kappa B kinase subunit beta)
- AURKA (aurora kinase A)
- ADGRB3 (adhesion G protein-coupled receptor B3)
- BAIAP3 (BAI1 associated protein 3)
- CEP97 (centrosomal protein 97)
- ATP2A3 (ATPase sarcoplasmic/endoplasmic reticulum Ca2+ transporting 3)
- CYP2A6 (cytochrome P450 family 2 subfamily A member 6)
- CXCR4 (C-X-C motif chemokine receptor 4)
- CDKN2A (cyclin dependent kinase inhibitor 2A)
- FBXW4P1 (F-box and WD repeat domain containing 4 pseudogene 1)
- GRIN1 (glutamate ionotropic receptor NMDA type subunit 1)
- ATAT1 (alpha tubulin acetyltransferase 1)
- SCP2 (sterol carrier protein 2)
- BTK (Bruton tyrosine kinase)
- H4C4 (H4 clustered histone 4)
- CDC14A (cell division cycle 14A)
- EPRS1 (glutamyl-prolyl-tRNA synthetase 1)
- NUBP2 (NUBP iron-sulfur cluster assembly factor 2, cytosolic)
- BAIAP2 (BAR/IMD domain containing adaptor protein 2)
- GCAT (glycine C-acetyltransferase)
- GUF1 (GTP binding elongation factor GUF1)
- AGRN (agrin)
- AKR1C1 (aldo-keto reductase family 1 member C1)
- DEFB1 (defensin beta 1)
- MBNL1 (muscleblind like splicing regulator 1)
- AZI2 (5-azacytidine induced 2)
- DOCK9 (dedicator of cytokinesis 9)
- PLS1 (plastin 1)
- EHD1 (EH domain containing 1)

Down-regulated or lower (81):
- ATF1 (activating transcription factor 1)
- NPHS1 (NPHS1 adhesion molecule, nephrin)
- MTHFD2 (methylenetetrahydrofolate dehydrogenase (NADP+ dependent) 2, methenyltetrahydrofolate cyclohydrolase)
- GULP1 (GULP PTB domain containing engulfment adaptor 1)
- PPP2R3B (protein phosphatase 2 regulatory subunit B''beta)
- BNIP3 (BCL2 interacting protein 3)
- LSM14A (LSM14A mRNA processing body assembly factor)
- TAX1BP1 (Tax1 binding protein 1)
- IFNGR1 (interferon gamma receptor 1)
- BAG3 (BAG cochaperone 3)
- KDM4A (lysine demethylase 4A)
- TRPM3 (transient receptor potential cation channel subfamily M member 3)
- RREB1 (ras responsive element binding protein 1)
- ZNF79 (zinc finger protein 79)
- PKLR (pyruvate kinase L/R)
- NPEPL1 (aminopeptidase like 1)
- DLEC1 (DLEC1 cilia and flagella associated protein)
- LHX1 (LIM homeobox 1)
- CAPRIN1 (cell cycle associated protein 1)
- AOX1 (aldehyde oxidase 1)
- RPA1 (replication protein A1)
- FASTKD5 (FASTK mitochondrial RNA regulator 5)
- NR3C1 (nuclear receptor subfamily 3 group C member 1)
- MVB12B (multivesicular body subunit 12B)
- KRT16 (keratin 16)
- ABAT (4-aminobutyrate aminotransferase)
- IGHM (immunoglobulin heavy constant mu)
- H2BC8 (H2B clustered histone 8)
- RALBP1 (ralA binding protein 1)
- ELOVL6 (ELOVL fatty acid elongase 6)
- PDE4DIP (phosphodiesterase 4D interacting protein)
- EZH2 (enhancer of zeste 2 polycomb repressive complex 2 subunit)
- IMPDH1 (inosine monophosphate dehydrogenase 1)
- ADARB1 (adenosine deaminase RNA specific B1)
- MAB21L1 (mab-21 like 1)
- WASHC3 (WASH complex subunit 3)
- HOXB8 (homeobox B8)
- ALOX5AP (arachidonate 5-lipoxygenase activating protein)
- MYO10 (myosin X)
- REEP4 (receptor accessory protein 4)
- ZNF492 (zinc finger protein 492)
- DPT (dermatopontin)
- ANKRA2 (ankyrin repeat family A member 2)
- BIRC3 (baculoviral IAP repeat containing 3)
- ID4 (inhibitor of DNA binding 4)
- ATF5 (activating transcription factor 5)
- FRMPD4 (FERM and PDZ domain containing 4)
- KRT5 (keratin 5)
- NPY (neuropeptide Y)
- INPP5D (inositol polyphosphate-5-phosphatase D)
- TCFL5 (transcription factor like 5)
- BMP3 (bone morphogenetic protein 3)
- FGF14 (fibroblast growth factor 14)
- BTD (biotinidase)
- CDK16 (cyclin dependent kinase 16)
- CASP1 (caspase 1)
- ZNF395 (zinc finger protein 395)
- ZNF783 (zinc finger protein 783)
- OGDH (oxoglutarate dehydrogenase)
- MLN (motilin)
- KCNK5 (potassium two pore domain channel subfamily K member 5)
- ADRA2A (adrenoceptor alpha 2A)
- RELB (RELB proto-oncogene, NF-kB subunit)
- HSPG2 (heparan sulfate proteoglycan 2)
- ARHGEF18 (Rho/Rac guanine nucleotide exchange factor 18)
- OR2W1 (olfactory receptor family 2 subfamily W member 1)
- PRDM5 (PR/SET domain 5)
- NUP188 (nucleoporin 188)
- IFT81 (intraflagellar transport 81)
- TBC1D9 (TBC1 domain family member 9)
- CUL9 (cullin 9)
- LAMP2 (lysosome associated membrane protein 2)
- ZNHIT2 (zinc finger HIT-type containing 2)
- TBC1D1 (TBC1 domain family member 1)
- NRSN2 (neurensin 2)
- GLO1 (glyoxalase I)
- ZNHIT6 (zinc finger HIT-type containing 6)
- PPIA (peptidylprolyl isomerase A)
- CMAS (cytidine monophosphate N-acetylneuraminic acid synthetase)
- ACLY (ATP citrate lyase)
- NR4A3 (nuclear receptor subfamily 4 group A member 3)
